Organism: Homo sapiens
Source: Enrichr library HDSigDB Human 2021
Set type: gene signatures collected for Huntington's disease research
Resource: https://www.hdinhd.org/

Genes (550):
ABCB10 ABHD17C ABL2 ABLIM1 ABTB2 ACIN1 ACO1 ACTG1 ACTN1 ACTN4 ADAMTS4 AFF1 AFF4 AGO2 AHDC1 AHNAK AHNAK2 AJUBA AKT2 AMOT ANKRD52 ANO6 ANXA2 ANXA2P2 ANXA5
AP2A2 APAF1 APBB2 APCDD1 APOBR ARFGAP2 ARHGAP1 ARHGAP10 ARHGAP23 ARHGAP28 ARHGAP31 ARHGAP35 ARHGEF12 ARHGEF17 ARHGEF18 ARHGEF28 ARHGEF40 ARID1A ARNT ASAP1 ATM ATP10A ATP6V1A ATP8B2 ATXN1L
ATXN7L3 B3GNT9 B4GALT2 BACH1 BACH2 BAG6 BAHCC1 BAIAP2 BCL9L BCR BICD2 BRD2 BTG2 CAD CAMK1D CAMKK2 CAMSAP1 CAPN2 CAVIN1 CAVIN4 CBFA2T3 CBLB CBX5 CCNG1 CDC42EP4
CDH17 CDK12 CDK14 CDK7 CDKN1A CDKN2A CDKN2B CELF1 CEP104 CEP170 CFLAR CHD3 CLBA1 CLCN5 CLIP1 CMTM4 CNOT12 COG4 COPA CREB3L2 CRIM1 CRKL CRYAB CRYBG1 CSAD
CTDSP2 CTNNA1 CTNNAL1 CTNND1 CTTN CUL7 CYP26B1 CYTH3 DDB1 DDI2 DDR1 DDX23 DDX46 DDX6 DENND2B DGLUCY DHX16 DHX37 DIP2B DIXDC1 DLC1 DLG5 DNMBP DNMT1 DOCK1
DOCK5 DRC4 DSTYK DUSP10 DUSP5 DYNC1H1 DYSF ECPAS EDA2R EEF2K EFNB2 EGR3 EHD2 EIF4G1 ELF1 EMILIN1 EMP1 ENC1 ENTPD7 EPB41L2 EPS8 EPS8L2 ETS1 ETV3 ETV6
EXOSC10 FAM168B FAM43A FAM76A FARP1 FARP2 FBN1 FBN2 FBXL18 FGD3 FLII FLNA FLNB FMNL2 FNBP1 FOSL2 FOXK1 FRMD6 FRS2 FUS FXR2 FZD1 FZD5 GADD45B GALNT7
GAS2L1 GCC1 GCNT1 GFPT1 GIT2 GJB4 GLI3 GLT8D2 GLYR1 GMEB1 GOLGA3 GPALPP1 GPR107 GPSM2 GRB10 GSN GTF2I GTF3C4 GTF3C5 HBEGF HCFC1 HDAC7 HDLBP HECTD1 HIF1AN
HIPK2 HIVEP1 HNRNPUL2 HOMER3 HOPX HSPG2 HYAL1 IFFO2 IGF2BP1 IL34 IL6ST IPMK IPO13 IPPK IQGAP1 IRS1 ISYNA1 ITGA10 ITGB5 ITPRIPL2 ITSN1 JADE2 JOSD1 JPT2 KANK2
KANK3 KAT6A KCTD10 KCTD20 KDM2A KDM3B KDM5C KDM5D KIAA0232 KIAA1671 KIF13A KIRREL1 KLF16 KLF3 KLF7 KLHL11 KLHL21 KLHL22 KPNA6 LASP1 LATS2 LDLR LEO1 LIG3 LIMA1
LIMCH1 LIX1L LMLN LMNA LPIN1 LRCH1 LRIG1 LRP1 LRP6 LRRK1 LUZP1 MACF1 MAEA MAF MAFK MAP2K7 MAP3K3 MAP4K4 MAPK1IP1L MAPK6 MAST4 MCC MCM3AP MCM9 MED13L
MED25 MEDAG MET MEX3A MICOS10-NBL1 MIDN MINK1 MLST8 MMP15 MNT MOB3A MORC2 MPRIP MSL1 MTA2 MTCL1 MTCL2 MTF1 MTMR12 MTMR4 MVP MYH9 MYO10 MYO18A MYO1C
MYO1E MYOF N4BP1 NAB2 NBL1 NBN NCOA3 NCOR2 NDST1 NEK8 NEK9 NFATC1 NFIL3 NFIX NFKB1 NFKB2 NGF NHLRC2 NIBAN2 NOTCH2 NPEPPS NR2F1 NR2F2 NRBP1 NRP2
NT5DC3 NUAK1 NUDT4 NUMA1 NXN OCEL1 ORAI2 OSBPL3 OTUD7B P3H3 PACS2 PAFAH1B1 PAK2 PALM2AKAP2 PARVA PATJ PCDH19 PCDHGC3 PCGF2 PDCD6IP PDF PDPR PEAK1 PEG10 PER1
PGD PHACTR4 PHF20 PHKA2 PHLDB1 PIK3CB PIK3R1 PIP4K2B PIP5K1C PLCD3 PLEC PLEKHH2 PLEKHO2 PLPP1 PLXNB2 POLR1A POMGNT1 PPAT PPFIBP1 PPM1L PPP2R5A PPP4R1 PPTC7 PRRC2B PTBP1
PTCD1 PTCH1 PTPN11 PTPN14 PTPN21 PXN PYGO2 RAB11FIP3 RAB11FIP5 RAB43 RABGEF1 RAP2A RAPGEF1 RARA RARG RBFOX2 RBM14 RBM14-RBM4 RBM15B RBMS2 RDH10 RGMA RIC1 RNF169 RNF40
RRP8 RUBCN RUFY1 RUNX1T1 RXRA S1PR2 SAMD1 SAMD4A SAMHD1 SBNO1 SCAF1 SEC14L1 SEC16A SEC31A SECISBP2L SEPTIN11 SEPTIN9 SERTAD4 SETD1B SFMBT1 SFXN3 SGSM2 SH3BP4 SH3GL1 SH3PXD2A
SH3RF1 SHC1 SIDT2 SIK3 SIX1 SIX4 SKI SLC20A1 SLC27A3 SMAD3 SMARCA4 SMARCC1 SNTB2 SNX9 SOCS5 SORBS3 SOX9 SPECC1 SPECC1L SPEN SPON2 SPRYD3 SPTAN1 SRC SRF
SRPRA SSH1 ST3GAL2 ST3GAL4 STARD13 STAT5A STAT6 STK24 STX5 STYK1 SUGP2 SULF2 SVEP1 SWAP70 SYNE2 SYNE3 SYTL1 SZRD1 TACC2 TADA2B TANC1 TBC1D13 TBC1D14 TBL1X TBL1Y
TCF7L1 TCTN2 TEAD3 TEAD4 TGFB3 TGFBR2 TGFBR3 TIAM2 TIMP2 TJAP1 TJP1 TLE3 TLN1 TMC6 TMEM63A TMF1 TMPO TNPO1 TNRC18 TNRC6C TNS3 TRAF4 TRAM2 TRAPPC10 TRIB1
TRIB2 TRIM3 TRIM8 TRIO TRPS1 TSPAN5 TULP4 TUT1 TUT7 TXLNA TYK2 UAP1 UBE3B UBE4B UBN1 UBR5 UBTF USP4 USP5 UTRN VASH2 VASN VCL VGLL3 VGLL4
VIM VPS26B VPS37C VPS72 WASF2 WDFY3 WDR1 WIPF2 WNK4 ZBTB1 ZBTB7A ZC3H12A ZC3H12C ZC3H7B ZDHHC18 ZFP36L2 ZFPM1 ZMIZ1 ZMYND11 ZNF236 ZNF436 ZNF526 ZNF608 ZNF827 ZSWIM4

Gene list: Genes Down-Regulated In Trichostatin A Treated STHdhQ111 Vs Control GSE129143
Study: GSE129143
